Set: hexylcaine-2708
Species: Homo sapiens
Database: Harmonizome dataset CMAP Signatures of Differentially Expressed Genes for Small Molecules
Set type: small molecule perturbation
Association: gene-small molecule associations by differential expression of gene following small molecule perturbation
Measurement: gene expression by microarray

Increased expression (100):
- TRIM31 (tripartite motif containing 31)
- RTEL1 (regulator of telomere elongation helicase 1)
- HSPA2 (heat shock protein family A (Hsp70) member 2)
- MMP14 (matrix metallopeptidase 14)
- VAV2 (vav guanine nucleotide exchange factor 2)
- OR7E47P (olfactory receptor family 7 subfamily E member 47 pseudogene)
- DCAF15 (DDB1 and CUL4 associated factor 15)
- OR1D2 (olfactory receptor family 1 subfamily D member 2)
- ME3 (malic enzyme 3)
- PIK3IP1 (phosphoinositide-3-kinase interacting protein 1)
- RUNX1 (RUNX family transcription factor 1)
- RECK (reversion inducing cysteine rich protein with kazal motifs)
- FUT6 (fucosyltransferase 6)
- ASPHD1 (aspartate beta-hydroxylase domain containing 1)
- TBCD (tubulin folding cofactor D)
- GATA2 (GATA binding protein 2)
- SLC17A2 (solute carrier family 17 member 2)
- SLC2A8 (solute carrier family 2 member 8)
- SETBP1 (SET binding protein 1)
- ABCA7 (ATP binding cassette subfamily A member 7)
- HOXA6 (homeobox A6)
- ADRA1A (adrenoceptor alpha 1A)
- DIMT1 (DIM1 rRNA methyltransferase and ribosome maturation factor)
- FSD1 (fibronectin type III and SPRY domain containing 1)
- DSCR4 (Down syndrome critical region 4)
- EXOG (exo/endonuclease G)
- COL11A1 (collagen type XI alpha 1 chain)
- PBOV1 (prostate and breast cancer overexpressed 1)
- TBKBP1 (TBK1 binding protein 1)
- ZNF500 (zinc finger protein 500)
- GRK4 (G protein-coupled receptor kinase 4)
- SLC4A8 (solute carrier family 4 member 8)
- CLDN3 (claudin 3)
- PMCHL1 (pro-melanin concentrating hormone like 1 (pseudogene))
- DCN (decorin)
- TRIM3 (tripartite motif containing 3)
- CDH6 (cadherin 6)
- CREB3L1 (cAMP responsive element binding protein 3 like 1)
- MTSS1 (MTSS I-BAR domain containing 1)
- PPP1R2C (PPP1R2 family member C)
- TAL1 (TAL bHLH transcription factor 1, erythroid differentiation factor)
- MEIS3P1 (Meis homeobox 3 pseudogene 1)
- AGFG2 (ArfGAP with FG repeats 2)
- PLCE1 (phospholipase C epsilon 1)
- PRB1 (proline rich protein BstNI subfamily 1)
- NPY2R (neuropeptide Y receptor Y2)
- ZC3H7B (zinc finger CCCH-type containing 7B)
- ZNF155 (zinc finger protein 155)
- DYRK1B (dual specificity tyrosine phosphorylation regulated kinase 1B)
- CFHR5 (complement factor H related 5)
- CYP2U1 (cytochrome P450 family 2 subfamily U member 1)
- TEX15 (testis expressed 15, meiosis and synapsis associated)
- CDHR2 (cadherin related family member 2)
- APOBEC1 (apolipoprotein B mRNA editing enzyme catalytic subunit 1)
- HAPLN1 (hyaluronan and proteoglycan link protein 1)
- LMTK1 (lemur tail kinase 1)
- CACNB3 (calcium voltage-gated channel auxiliary subunit beta 3)
- HAMP (hepcidin antimicrobial peptide)
- RNASE3 (ribonuclease A family member 3)
- UTP14A (UTP14A small subunit processome component)
- MTARC1 (mitochondrial amidoxime reducing component 1)
- TRPM1 (transient receptor potential cation channel subfamily M member 1)
- FAM30A (family with sequence similarity 30 member A)
- KANSL1L (KAT8 regulatory NSL complex subunit 1 like)
- PICK1 (protein interacting with PRKCA 1)
- APOB (apolipoprotein B)
- CHST8 (carbohydrate sulfotransferase 8)
- MST1 (macrophage stimulating 1)
- MTARC2 (mitochondrial amidoxime reducing component 2)
- SPSB1 (splA/ryanodine receptor domain and SOCS box containing 1)
- PTGER3 (prostaglandin E receptor 3)
- RGS4 (regulator of G protein signaling 4)
- VPS13A (vacuolar protein sorting 13 homolog A)
- DRC3 (dynein regulatory complex subunit 3)
- WNT16 (Wnt family member 16)
- INSR (insulin receptor)
- POLL (DNA polymerase lambda)
- SCAMP5 (secretory carrier membrane protein 5)
- EML2 (EMAP like 2)
- SHMT1 (serine hydroxymethyltransferase 1)
- ST6GALNAC2 (ST6 N-acetylgalactosaminide alpha-2,6-sialyltransferase 2)
- APP (amyloid beta precursor protein)
- CCZ1 (CCZ1 vacuolar protein trafficking and biogenesis associated)
- SPACA9 (sperm acrosome associated 9)
- IGHA1 (immunoglobulin heavy constant alpha 1)
- ITGA9 (integrin subunit alpha 9)
- GNRH1 (gonadotropin releasing hormone 1)
- DDAH2 (DDAH family member 2, ADMA-independent)
- CRAT (carnitine O-acetyltransferase)
- GPR3 (G protein-coupled receptor 3)
- TBXAS1 (thromboxane A synthase 1)
- CNNM4 (cyclin and CBS domain divalent metal cation transport mediator 4)
- KIAA0040 (KIAA0040)
- LRRN3 (leucine rich repeat neuronal 3)
- RAPGEFL1 (Rap guanine nucleotide exchange factor like 1)
- PBX2 (PBX homeobox 2)
- BIRC3 (baculoviral IAP repeat containing 3)
- FLRT1 (fibronectin leucine rich transmembrane protein 1)
- KIF1C (kinesin family member 1C)
- DEPDC5 (DEP domain containing 5, GATOR1 subcomplex subunit)

Decreased expression (97):
ACBD4 ACP2 ADGRG2 AMIGO2 ANKH ARHGEF38 ARMCX4 BMERB1 C8orf44 CBL CBLIF CCDC71 CD9 CEP97 CHM CHST4 CHST7 CLCN2 CPA2 CROT DNMT3B EFNA3 EGR2 ELK4 ENTPD5
EYA3 FAAP24 FAM163A FAM204A FCGR1A FCGRT FOSB FOXD2 GAS2 GMPR GPRIN2 GTF3C5 HOXC8 IDI2-AS1 IRS1 IRS4 ISG15 KLF13 LIME1 LRCH1 LZTS3 MEP1B METRN MTA2 MVP
NAA15 NACA2 NBEA NECAB3 NEUROD4 NNAT NOD2 NTSR1 OR2F1 PCDH12 PDE6H PGGHG PLEKHA2 PLEKHF1 PLTP PREX2 PRKCZ QTRT1 RFPL3S RFXAP RGS13 RHOH RIBC2 RPL10L RPL13P5
RRAGB SCRN3 SLC12A5 SLC12A7 SLC5A5 SLC7A9 STAG3L4 SULT1B1 SUSD5 SUZ12P1 TBL1Y TFAP4 TMEM212 TNFSF14 TP53I3 TPM3 USB1 WDR76 YPEL1 ZNF428 ZNF669 ZNF778
